Organism: Homo sapiens
Source: CM4AI KOLF21J CRISPRi Gene Perturbation Atlas, Harmonizome

Up-regulated genes (224):
AAMP ABCA10 ABHD4 ABO ACD ACTL10 ADAMTS9 AK8 ALDH3A1 ALG10B AMER3 AMPD1 ANKRD30A ANO3 ASB11 ASB4 ASGR2 ATOH7 AZU1 B3GNT8 BCL2L11 BHLHE22 BIRC7 BPIFC BRD2
BRINP3 BSPH1 C10orf53 C12orf71 C19orf73 C1orf162 C1QTNF8 C2orf78 C8B CALML6 CARF CASQ1 CCDC102A CCDC88B CCDC92 CD274 CDKAL1 CHRNG CIB4 CLCN1 CLDN10 CLEC6A COX4I2 CPLX4 CRYBB3
CSF1R CYP26B1 DAPP1 DDHD2 DERL3 DHRS9 EBLN1 EMP1 EQTN ESYT3 FAM228A FAM90A26 FKBP6 FOSB FOXE3 GATA1 GATA3 GATA4 GDNF GH2 GINS3 GOLGA8T GPR26 GPR35 GPR6
GPR75 GPX2 GRAPL GZMM H1-5 H2AP H2BK1 HCRTR2 HES3 HMGCLL1 HMX3 HOPX HTR1B HTR5A HUS1B ICAM2 IL17A IL19 IL31RA IL37 IL5 INSM1 IQCJ IRAK2 IRF8
KCNA6 KCNC2 KCNH4 LAMP5 LCN10 LGR4 LIPC LOC102724877 LOXL4 LRFN1 LSM3 LY6L MAP1LC3C MIA MIOX MON2 MORC1 MS4A6E MTREX MYLK2 MYO1A NLRP3 NLRP6 NOTUM NPAS4
NPIPB7 NRROS NT5C1B OLFML1 PALMD PARN PCDHGB1 PDCL2 PDK4 PIK3R4 PIK3R5 PLN PLPPR1 POC1A PPBP PRND PSAP PSD2 PTCD2 PTGER4 PTPN20 PTPN7 PYDC1 RAB7B RALGPS2
RASGRF1 RAX RNF151 RNF17 ROBO4 RPAP2 RSPH1 S100B S1PR1 SAA2 SALL2 SAMM50 SAP30L SAPCD1 SAXO5 SFTPB SHCBP1L SHOX2 SIGLEC16 SLAIN2 SLC23A1 SLC39A4 SLC6A2 SLC9A3 SMCHD1
SMIM47 SMPD1 SOD3 SORL1 SPAAR SPATA46 SPDYE11 SPINK14 SRR SSMEM1 ST6GALNAC5 STAB1 STAP1 STOML3 STYXL2 SYNPO SYT5 TAF8 TAS2R1 TAS2R13 TAS2R46 TEX38 TFEC TGM5 TMEM132E
TMEM61 TMIGD3 TRADD TREM1 TRPV5 TSPYL6 TTC24 TTLL8 TUBB2B UBE2L5 UCHL1 UROC1 VAV1 VTCN1 WDR12 WNT9B XCL1 ZC2HC1B ZC3H12D ZNF483 ZNF541 ZNF571 ZNF705D ZSCAN5B

Silenced gene: ZNF713
